Organism: Homo sapiens
Source: Harmonizome dataset Tahoe Therapeutics Tahoe 100M Perturbation Atlas
Set type: drug perturbation
Association: gene-drug perturbation associations by differential expression of gene following drug perturbation
Measurement: gene expression by RNA-seq

Increased expression (100):
KCNMA1, TRIO, COL5A1, COL6A3, HSP90AA1, PLOD2, ENO1, PLEC, MYH9, GBE1, NAV1, RRM2, AHNAK, HNRNPA2B1, HSP90AB1, ASPH, NAV2, LDHA, TNS1, AFF3, DTNA, DST, MYO10, HSPA8, PRELID2,
LAMB3, AKAP12, SPTBN1, HSP90B1, RFX8, COL7A1, RUNX1, SPOCK1, DIAPH2, ANXA2, WWOX, SIPA1L3, UACA, ANKRD11, NALF1, DCBLD2, PTPRM, RAD51B, VEGFA, MAML3, FAM13A, PRKDC, MSN, SLC2A3, DYNC1H1,
HNRNPA1, SYNE2, ATXN1, MACF1, MAP1B, ASAP2, TPM3, HSPA5, HIVEP2, PITPNC1, MAP4K4, COL6A2, COL6A1, RPL12, MPRIP, AXL, LIMS1, FRMD4A, EGFR, SEMA4B, NFE2L1, RPS6, TAS2R14, CFAP20DC, LRMDA,
MMP12, PTK2, SEPTIN9, CAPRIN2, ARHGAP22, BACE2, TAC4, ITGB1, ACTN1, MARCHF3, BNIP3L, ERO1A, RPS4X, HSPD1, ITGA3, EEF2, PGK1, EMP1, EHBP1L1, HNRNPA3, YBX1, FLNA, FMNL2, CEP192, PLEKHG4B

Decreased expression (100):
GAPDH, VIM, SPARC, IGF2, PABPC1, TMSB10, FN1, INHBA, HMGA2, EGR1, PTMA, TENM2, ANKRD28, RTN4, P4HA1, IL1B, ACTG1, IGFBP3, PHLDA1, TXNIP, IGFBP4, COL1A1, BASP1, OSMR, SETD5,
FNDC3B, CLMP, MT2A, PTPN12, SBF2, SYAP1, NECTIN2, PDE10A, EXT1, STC1, TMEM165, CD44, GLIS3, LOX, NAMPT, CDCP1, WASF2, HERC4, CCND1, TGFBI, NR3C1, BPTF, NF1, S100A6, RICTOR,
S100A10, USP34, RB1CC1, CUX1, CBFA2T2, GLG1, MT1X, KHDRBS1, DLG1, BMPR2, PTPRG, HIP1, EIF1, BCAT1, ARID4B, FAM193A, ZFAND3, TAGLN2, HP1BP3, RNF24, UBE2K, ZBTB20, BIRC6, KDM2A, IL1RAPL1,
PCNX4, MKLN1, RPL32, CD109, NECTIN3, TUBB6, HIF1A, PCNX1, UBE2R2, TMEM263, RAI14, SPAG9, RAB1A, ZNF609, GRAMD1B, TNNC1, PNISR, MAP3K2, MRC2, SMURF2, PLEKHA5, WNT5A, WDR45B, CCNI, ANKRD12

Gene set: Salicylic acid_HOP62
Salicylic acid perturbation in HOP62 cell line (Tahoe Therapeutics)
